Organism: Homo sapiens
Source: Harmonizome dataset LINCS L1000 CMAP CRISPR Knockout Consensus Signatures
Set type: gene perturbation
Association: gene-gene associations by differential expression of gene A following perturbation of gene B
Measurement: gene expression by L1000 assay

Increased expression (250):
SSBP2, CD40, RRAGA, ADIRF, ALDOB, GREM1, TFF1, COL14A1, AEBP1, CYP1B1, CXCL14, AQP3, CFH, H1-10, LGALS4, PDZRN3, TSPAN4, TSPAN8, CXCL12, TMT1A, PLIN2, PDGFRL, HOXC6, BHLHE41, CSRP2,
FBLN2, PPP1R3C, SLC43A3, MYBL2, RUVBL1, MGLL, REG1A, MDFIC, CLEC3B, TMEM176B, ALB, SERPINA5, NPY1R, PLK1, ACKR3, CASP10, ARHGAP29, ADH1B, COL6A2, COLEC12, TXLNA, SDC1, RTN1, PLTP, CCNF,
FBLN1, GATM, ALDH7A1, FBP1, PLXNB2, HMGN3, HSPA2, PCOLCE, IDH2, JCHAIN, SFRP1, FGFR3, PSCA, DCLK1, CTSK, PDCD4, FRZB, SERPINE2, EIF5A, LOXL1, MXRA5, KIAA0930, TPPP3, COL16A1, BGN,
WNT5A, BLNK, GPX3, COL9A3, SLC25A1, HIP1R, GMDS, CRIP2, OLFM4, IGFBP5, CDKN2C, SERPINB6, CHRDL1, KHK, CDC25B, GPNMB, KRT15, TBC1D16, PCOLCE2, PDGFRA, CCND1, IGFBP2, SORBS3, MICALL2, MAOA,
KRT19, ARL3, RRS1, TBCD, PLAAT3, FOXM1, PLPP3, DHCR24, CPS1, HNRNPM, ESPL1, SYNE3, EEF1A2, NUDC, CFD, PSMC5, ZCCHC24, PPP1R1A, DCN, QPCT, GAS1, PA2G4, OSR2, MMP3, FST,
FIS1, SORD, COL7A1, CYBA, PPARG, SPON2, GAS6, ARPC4, SSPN, BSCL2, ITM2C, AKR1C1, SYNM, TUBGCP2, DPEP1, CAVIN3, LTBP2, CRELD2, AXL, DUOX2, ALDH4A1, HMGA1, BUB3, MCM7, LHFPL6,
COMP, PIM1, INTS1, MT1H, CAV1, EPHX1, ELN, SEPTIN11, EMILIN1, COBLL1, ALDOA, AMBP, CD320, MYH11, MT1E, NTS, ASPN, L1CAM, MFAP5, BICC1, LTBP4, C2, SPINT2, SPARC, MT1G,
DPYSL2, ADGRG6, SGCE, VCP, PEPD, EMP2, ST6GAL1, ROBO1, KRT8, MDK, FADS1, PEX2, IL17RB, SULT1C2, LUM, SORBS2, RCAN3, CRLF1, CTBP2, MAGEA3, RAI2, ITIH5, LMNA, DEFA5, LEPR,
CDH1, PHLDB1, SRM, PIMREG, CHST15, PBX3, SAFB, BIRC5, AHNAK2, CDKN1C, TMEM176A, HHEX, RPS6KA2, ECM2, DUSP9, PRRC2A, MYO1D, FCGBP, MT1X, SKIC2, RIPK4, ADRA2A, TK1, SRPX, SMARCA2,
OLFML3, RAB13, APOL1, ELF3, TM4SF4, PDE1A, REG3A, ANPEP, LIG1, STX2, F3, ISYNA1, SEMA3F, BAMBI, CCN5, TFPI, PIH1D1, PRELP, RASIP1, FARP1, C1R, DPT, EHMT2, PRODH, ECH1

Decreased expression (250):
AKAP8, ISG15, CSRP3, MICAL2, IFI44L, RAD23B, RGS4, CXCL8, ATP6V1D, HOPX, CHIC2, ALOX5AP, LTF, SPINK2, SPRED2, CD55, CXCL13, IFIT1, CHI3L1, BCAT1, PTP4A1, PHACTR2, CTTN, ENC1, ANXA3,
CD52, SLC2A3, PDP1, SLC16A1, CD59, MYBPC1, DKK1, ATP8A1, PAK1, SPARCL1, PROM1, S100A7, RGCC, TNFAIP3, CHI3L2, NDFIP1, FABP7, S100A8, TRIM22, IFITM1, TNNC1, IFI6, SCARB2, SIRT3, FOXG1,
NEK7, NPR3, IL2RB, DNAJA3, GPR37, CCNA1, IFI27, RASGRP1, RHOB, GNA13, AP1S2, PPBP, VEGFA, H2BC12, PRPF4, IL32, MIR22HG, IDS, TPM4, ZMAT3, NAMPT, ITPR1, WIF1, SLC5A6, CUX1,
CA2, HERPUD1, SLC2A5, LAMP3, PPP4R3A, DNAJB9, CXCL10, CCNB1IP1, HCP5, TARBP1, SELENOT, DUSP2, NMD3, ARID4A, SLC15A2, KPNA4, SFTPB, ATP6V1G1, SPTSSA, REEP5, SIPA1L1, S100A9, PLSCR1, BST2, MGAT4A,
IFI44, TIGAR, XAF1, AHCYL2, TIMM17A, CREM, FYB1, OAS2, CLNS1A, RFTN1, SELL, ACTA2, MPO, SLN, ITK, MAPK1, CCR7, OXA1L, ALG8, ATP5MJ, SH3BGR, KLF9, SLC7A11, PPM1A, HIPK3,
HMBOX1, CKS2, HMOX1, ZNF277, BCL2A1, ADGRE1, SLC25A36, CD2, CORO1A, SLC26A2, SLC35D1, SMAD5, APOBEC3A, CD1B, CST7, DCBLD2, ARAP2, STAM, HOXA1, TPK1, ABCC3, AREG, ITGB2, MX1, ADAM10,
MAP1LC3B, HDGFL3, BCL6, OSMR, ARMCX3, ZNF468, HCRTR1, GABRA1, TTN, EPHA4, GZMA, COQ10B, IPCEF1, MRPL35, YIPF5, CNTN1, TNFSF4, ITGAM, MCL1, SYNGR3, B2M, APOC1, HACD1, NFKBIA, ATG5,
NLRP2, HDDC2, ZNF117, TSPAN6, MREG, EZR, OAS1, PCLAF, YWHAH, TMEM230, BTG3, EIF3M, EGR2, C11orf21, HLA-B, ASAP1, RPL36, SPIN1, EXOC5, LY96, CCL14, GATA6, FOSL2, CDC42, SNAPC1,
TGFBR2, SLC26A3, LIF, SOX4, HS2ST1, LMNB1, GABARAPL1, SP100, HLA-A, KLHL24, F2RL1, PIP5K1A, VCPKMT, GAPVD1, ATF3, SVIL, LYRM2, IFIT5, ZNF430, BSG, AQP4, SLC6A14, EFR3A, ATP8B4, POPDC3,
SLC39A9, SLC12A5, MBOAT7, UBE2H, RNFT1, IKBKE, PMAIP1, H2AC6, SFTPD, NR4A2, RPL26, ASNS, B4GALT1, BDNF, KLF7, CD163, DAZAP2, SRGN, HLA-F, NRGN, PRKCQ, MS4A12, SAT1, GPR65, DNAJC3

Set: MS4A18
membrane spanning 4-domains A18 (NCBI Entrez Gene Database, 728588)
Link: https://ncbi.nlm.nih.gov/gene/728588
